Organism: Homo sapiens
Source: Enrichr library RummaGEO DrugPerturbations 2025
Set type: genes differentially expressed after treatment with a drug or compound
Resource: https://rummageo.com/

Up-regulated or higher (1275):
ANKH, ATPAF1, SCNN1D, ZNF497, PEX39, MACIR, FSAF1, NUDT16, TBXAS1, ISX, AOC2, CLCC1, TWIST1, CNTNAP4, NLGN4X, SVIP, C2CD2L, PPP3CA, SPIRE2, PSKH1, FYB2, PODXL2, TELO2, SCAMP5, ROGDI,
C1orf21, CNDP2, BLVRB, MAP1B, CPNE3, TFAP2E, D2HGDH, SLC22A2, NGEF, CMTM4, EPB41, PCDHB3, AKTIP, CSKMT, CMBL, MTMR12, RHOU, FAM216A, GLIPR2, DDO, CYB561, GNG7, IDUA, ACOX3, SLC25A33,
GALNT9, OMA1, IMPA2, SMIM14, KIFC2, TMTC4, MED29, SLC11A2, LRRC37A3, ANXA6, AMACR, MFAP3L, EARS2, LMTK1, SOAT1, SCMH1, PLA2G5, STK36, TRPM8, FDX1, CTBP1, VSIG10L, FOXRED2, AACS, MAPK8IP1,
KCNH8, NPRL2, RIMS1, RCL1, GLRX2, ZNF692, SNTB2, ZNF248, NADK, ACADSB, FGFRL1, CADPS2, RBBP8NL, PWWP3A, ADAM11, NAALADL2, GNMT, GRB10, SAMD13, HSD17B4, CLCN3, H2BC21, GCG, PROM2, FRMPD2,
PLEKHD1, GAGE2E, LANCL2, SLC5A6, NHLRC1, IL17RD, PLPPR2, NEBL, RBM47, CFAP92, EXTL1, TMEM106C, SLC45A3, CNKSR3, CYB5A, NDRG3, BCOR, SUGP2, UBB, TMEM129, TMX4, TMEFF2, ACSM1, BCHE, SELENBP1,
HID1, SMCO4, ACP3, GTF3C6, CPT2, NVL, ZNF664, SMAD6, PGLYRP2, OR8G5, EPB41L4B, SH3BP2, FASTK, TEX19, SMKR1, CERS4, ZBED3, PTPRQ, CEBPA, UROS, DUSP8, SAR1B, PRKAA1, PPM1D, ACOX2,
PGGHG, PYCR3, ETV1, PLA2G4F, FHDC1, HOXC13, PSEN2, DNAJC4, DIPK1B, DUSP16, MRPS25, RTL6, TECPR1, IBA57, PRDX3, TAFA4, CDK20, IL1R1, CARD14, TSPAN15, SMAD9, PARD6A, STS, NEU4, ZNF107,
USP43, PYCR1, PROZ, DHODH, SYT3, CDYL2, SLC30A4, CYP2R1, RFX5, SPECC1L, ARVCF, KCNQ4, SLPI, RLN2, ZNF678, C20orf96, NDN, ABHD6, ARHGEF26, LIMCH1, TRMU, EFCAB12, PHF12, GSTA2, PLCH1,
MPP2, LPCAT1, CCDC78, EGF, SGSM2, CACNA2D2, NAAA, FBXO24, MAGEA4, MYO6, TMPRSS2, PCYOX1L, LPCAT3, LIN7A, NPPC, KCND3, KCNAB2, NFIX, RAP1GAP, EFNA1, REXO5, ZNF782, FBF1, RWDD2A, ACAP3,
LUZP2, PLEKHA6, B4GALNT1, IP6K2, TARS3, CDC7, ATP2C2, HSD3B7, MAGEA8, TOM1, REEP6, GTF2H2, HCN2, PPP1R9A, FOLH1, TP53INP1, DNAAF3, ZDHHC23, CD320, WDR73, TNFRSF19, MARCHF2, TMT1A, ACSL1, NPR2,
BTNL9, SLC25A45, TCP1, PLEKHH1, CFAP263, UNC119B, SELENOP, PEX5, FECH, HIRIP3, INSR, HSD11B2, BAMBI, CDK14, NECAB3, ABCC4, GLB1L2, AP3M2, BRINP3, FLVCR2, CYP2C18, AKAP5, IFT172, STK39, GABRB3,
FAM219B, FYRD1, SLC49A3, DOP1B, CD209, RBM24, H2AC25, H3C7, GNG13, FOCAD, PNKD, TBCD, SEZ6, DCAF8, TMCO4, ZNF232, ZBTB16, IGSF9B, MMP1, SLC19A2, ACADVL, TOX4, PCDH11Y, CROCC2, MTERF4,
BICDL2, FZD4, ZFHX2, CFAP68, MRPS27, RETREG1, TEX2, MAOA, ALDH3A2, SLC35E2B, SLC22A10, SLC10A7, TPSG1, USP54, BCL6, KCNC2, ANK3, LRRC51, PRKD1, COQ8A, EVL, CCDC88C, EPB41L1, ST6GALNAC1, FAM50A,
XYLB, IL17RC, CARMIL3, STEAP2, SSTR5, NEU3, ERBB2, NTS, GMNC, HAGHL, CPNE7, MYH14, LYNX1, SLC25A37, THEM6, NT5DC1, SIRT3, NALF2, MTARC1, C12orf57, CS, CNGB3, EPHX1, NIPSNAP2, POMZP3,
MXRA8, TNFSF13, MPC2, POMK, ITPR1, CRYL1, JRK, AARS1, RDH11, PTPRS, CMC2, ENPP1, HSD17B8, GNS, CIPC, HERC3, AFF3, SLC35G1, TSPAN13, TESK2, RORC, AXIN2, ABHD14A, TMTC2, ULK3,
BSCL2, TTLL6, KLHL1, RYR2, VASH1, THRB, GNRH2, CXXC5, TXNIP, TRIM36, ZNF124, HOMER2, RTN1, PITPNA, CILK1, ADCK2, SLC25A16, SEPTIN6, ZFYVE28, GPAT4, LHX2, BKGD, ENPP5, ERGIC1, SHTN1,
AIDA, PLA2G6, FITM2, CDK1, THEM4, SNTA1, MYRIP, SNAPC5, EPHA10, SPTBN2, EPHA6, MVB12B, CATSPERG, RNF41, HINT3, MPV17L, DYNLL2, COBL, SLC12A7, SLC2A12, PTPN20, ACADS, REPIN1, ZNF546, RXRA,
EEPD1, RCOR3, TMEM25, TMEM8B, FAM234B, GOLM1, EFNA5, PARP1, SAMHD1, ENPP4, RAB24, COG4, MAPK9, MMP16, NANOS3, LRP12, SLC22A17, ZG16B, NEURL1B, SDC3, IDH1, PLA2G12A, USP13, NEK6, TMEM38B,
PAGR1, HYKK, ITIH4, DIP2C, ZNF610, SHROOM3, TSC2, BDH1, PAK4, LETMD1, RPS6KL1, ZC4H2, BSPRY, NIPSNAP1, ACACA, PAIP2B, TPD52, STEAP1, TBL1X, DPH6, DCST1, CTRB2, TMPRSS13, TYW1, TXNDC15,
ZNF682, NCAM2, RMND5B, UAP1L1, ZBTB10, GALT, RPF2, ACTL8, SLC25A30, VSIG10, APBA2, MLPH, MAMDC4, MAGEA10, BAIAP3, NACC2, INPP5J, FARP2, OR8G1, PKN1, ZP3, MCCC2, PDIA2, SEZ6L2, RHPN1,
LRRC23, COASY, GSE1, SLC25A29, ABHD10, LRRC56, TTYH2, HSPD1, NAIP, FOXRED1, CSAD, MAPT, BARD1, HSF4, PI4KA, FAM120AOS, MUTYH, MAZ, DNASE2B, EPOR, ATP6V0E2, CCDC136, SLC43A2, TUBB4A, ENDOD1,
ABCA7, MACROD1, UGT2B28, TBX3, MTFR1, UNC5A, SETMAR, ENTPD5, ADAM7, PHYH, ANO8, ZNF528, POT1, FAM53A, IL17RB, SPAG5, SIDT2, ATP5F1A, WNK2, AP3S2, CACNA1H, PODXL, MTMR9, ZNG1E, TRPV6,
ZNF875, TCF25, RLN1, NAGA, EPN3, TPPP, MPP3, PTPRJ, TCTA, TMEM254, GUCD1, HACD3, FAXDC2, PRADC1, MMP15, TMEM86A, ABCA2, ALPK3, FAM120C, RNFT2, MSL3B, PHF8, PNPLA7, SLC9A2, SIPA1L2,
MYL5, CAMK1, INPP5A, CRELD1, BTF3L4, ARNT2, GRK1, SLC25A10, LONP1, KIF5C, DNAH8, PRKACB, CPLX1, UAP1, SARM1, FAM47E-STBD1, TAS1R1, ST3GAL1, ZNF772, C11orf71, PCDHGB5, HAPLN2, COL6A1, PIK3C2B, SORD,
TMEM59L, GLYAT, PRR36, HGD, GPT, PRRT1B, APBB1, ECHS1, EPHB3, PTCH1, SLC1A1, SPIDR, ZNF596, MYLIP, TLCD5, TBX1, TEKTIP1, MARCKSL1, CACFD1, PLEKHA7, FZD1, NETO1, RPS6KA6, FMC1-LUC7L2, MYBPC1,
SLC16A10, GDPGP1, CLEC2A, TREX1, ZNF652, EPPK1, RPH3AL, LRRC20, ADRA2A, CLPB, GBA2, IDH2, PURA, IRX6, HLA-DMB, DCXR, PRPS1L1, SMARCD3, CHD3, DIS3L, OPLAH, AADAT, SCML2, SPATA13, SLC19A1,
COL24A1, GATA2, THRA, DNMT3B, DCTN4, GPRASP2, GAMT, SLC22A3, NRSN2, PATZ1, CIRBP, TLE2, DPP7, DAGLA, SPATA20, DUS1L, SFXN4, ARG2, NUP210, GTF2E1, CBFA2T2, SLITRK3, DCAF6, NELL2, TMEM14A,
RALYL, ZAP70, TXNRD2, CBX7, UNKL, EFNA3, MBOAT2, DGKB, AREG, LGI2, SFXN5, SLC7A2, KAT2B, GCSH, PCDHB5, C1orf115, FBXL17, PLPP6, PDHB, KAT2A, PDXDC1, PCDHB12, SEPTIN3, NXPH4, KBTBD11,
TESC, SNRPN, KCNQ1, NCOA1, ALG8, FAM162A, TMEM268, PRDX2, GDF15, PLPP1, ELF5, PTRH2, CPT1A, KHK, KIAA0513, CCDC149, NME5, STRBP, EFCC1, KRTAP11-1, BHLHA15, PCSK4, SPDEF, C14orf132, HOXC6,
LAP3, SEPTIN5, LMNB1, BEX2, NTN3, TMEM218, NRARP, NKX3-1, DIO3, LONP2, NEO1, ORM1, FCGBP, SLC44A4, APOOL, SLC25A23, ZMIZ1, ARRB1, DCAF11, FAM111A, NXF2, ZNF595, KIAA0319L, RALGPS1, GTF2H2C,
VHL, RNF223, OXSM, PIGH, NCOA2, ADARB1, FLOT1, GLYATL2, GUCY1A2, LMF1, CENPN, ANGEL1, ZSCAN22, CFAP70, GJB1, DGKQ, SLC25A4, CLDN8, CDK19, GBX2, NDUFB4, AUH, ZCCHC24, FRY, MMP12,
SRSF8, ARFGEF3, FOXN4, NBPF1, PLEKHH3, APPL2, TANC1, TMC4, FCSK, SYNGR1, RAB17, CCDC117, ADAMTS17, C4orf50, CHPT1, SCARB2, STK32C, ELOVL7, RFPL2, ENGASE, OR5AN1, GREB1, OR8G3, DEGS1, BRF1,
CHDH, TKFC, HDAC10, SAMD15, C9orf152, ZBTB42, TOM1L2, UBXN8, HDHD3, HOXC12, PPFIA3, SLC37A4, OSBPL5, CTSF, SLC2A11, DNASE1, TESMIN, QTRT1, OGG1, NRN1, AIF1L, TTC39A, TTC38, GUCY1A1, PGAP3,
ASAH1, PIGP, NPTXR, DPH1, NPDC1, ABCD1, HPN, DELE1, GALR3, MATCAP1, PLCB4, TIGD1, LARS2, GOSR1, FAAH2, TMEM208, SLC22A31, DNAJC1, VWF, SLC22A23, SMPDL3B, ARSG, CDK10, DBNDD1, COL6A2,
SP8, MAGEA1, UNC13B, DMAC2L, IQGAP2, TGM3, APEH, IVD, CREB3L4, PCDH20, PAICS, CAB39L, SFXN2, HOGA1, NOP56, GREP1, LYPD8, ARHGAP44, ZNF3, ACAA1, HSPA12A, SAPCD2, SH3GLB2, ADGRL1, XAGE1A,
SNX22, ZNF346, TLE3, RRAGD, IQCE, PERCC1, HSPA8, CCNH, DHFR, ZNF75D, ZNF613, LDHD, MAGEF1, SYNE4, SLC27A2, ALDH6A1, LPAR3, NOX5, UBE2D4, EPHX2, C1GALT1C1, GPD1L, FTCDNL1, UGT2B4, FBXO9,
CTSK, SLC34A3, PCDHGB1, PPM1K, TNRC6C, CYB5D1, ECHDC2, AKAP1, OR52E4, ICA1, PSD4, PPFIBP2, TLCD4, TMEM97, EEF1A2, SLC6A16, BBS4, GGCT, ENHO, TMEM9, CRAT, SDSL, TMEM210, CYB5R5, COQ6,
NT5M, SCAI, TMEM45B, PEX10, ZNF728, SRD5A3, MAFB, TMEM121, PCCB, CRACD, PLPP5, ATP5PB, ELOVL5, MAML3, RFX6, PTP4A3, CDH15, CAMKK1, SIRAL2, ATPSCKMT, AGAP6, TP53INP2, ARHGAP28, NDUFAF6, PDE9A,
MFSD11, DDC, TMSB15B, PIGN, DEFB132, RASEF, PDE10A, TFPI, CBX2, PTCH2, MIMS2, RIPOR2, PNPO, PLA1A, SGSH, ZNF467, NEK8, ARSD, SLC46A1, FAM43A, RIMBP3, FAM114A1, F8, PIDD1, LYPLAL1,
COLEC12, CARNS1, H4C15, PARP10, PLA2G7, ID2, DSEL, ERN1, CREBL2, IFT122, KCNQ2, GPRIN2, ARHGEF38, CGREF1, TRPM2, TPRN, KLHL17, BCL2L11, NUP93, SLCO4A1, PMEL, ADGRD1, NIPSNAP3A, JAKMIP1, PFKFB2,
CYP2C9, APLP1, LMBR1L, SEC11C, SERINC5, MMEL1, FAN1, P4HTM, KIF1A, GFOD2, FOXA1, PIK3CB, LINGO4, GSTZ1, MEX3B, ZNF511, PCDHGA5, HES6, LRRTM4, PTPRR, HMGCS2, MAN2A2, ZNF30, FA2H, ACAD10,
SPRYD4, TCFL5, ASPHD1, GFM1, TAF6L, MRM3, ABHD2, SYT7, SGSM3, TMEM63C, CPE, NREP, SYNGR2, GRHL2, PDK2, TERF2IP, ZNF32, HADH, RSAD1, ATP9B, ANKRD29, ADGRG6, CBLN2, TUB, DHRS13,
KCNH2, ZSCAN2, CRYM, DUSP2, TMEM125, DENND11, PCDHB8, RHOV, DEPTOR, RTN4RL2, ZNF485, GPR63, HPR, MAPK8IP2, MYOZ1, UVSSA, SPOCK2, TRIM24, PHKB, APEX1, CHKA, ELL3, DDX53, RAMP1, SEPHS2,
RNF130, ABI3, HDHD5, CSMD1, ODAM, SLC26A1, RASSF3, KIAA1549, COL26A1, NEIL2, SUOX, CHTF18, NDRG2, FGFR4, ALAD, TMEM140, SOX8, DGAT2, NAP1L2, TBC1D30, CBX8, NSF, PRR15L, NDUFS2, ATP11A,
BIN1, BCL9, SLC43A1, PHAF1, SEMA6A, SLC26A11, STK40, C1orf198, SURF6, GPR158, CLDN10, CCDC40, TMEM144, CCDC125, MARS2, E2F1, RHPN2, RAB3A, NT5C2, TSPAN33, PIR, CAMKK2, KCTD13, CNST, PLXNB3,
ANXA9, WDR24, ERBB3, TGFBR3, ETFA, FLVCR1, PARVB, STUM, CNNM2, CPT1C, GABARAP, MOGAT2, MAPK4, LRIG1, TMEM184A, ABAT, PRPF38A, STIM1, MCCC1, SYNGR4, SOWAHB, HOOK2, KLHL35, TMEM170B, PCGF3,
PIK3R3, MANEAL, MTARC2, GET1, ANKRD24, ACOX1, CKB, GPNMB, PCSK6, CYFIP2, SLC29A4, MED28, CCDC85C, ABCB6, SARAF, PLAAT3, MLLT1, POLR3K, TBC1D3L, KLHL23, EML1, ZACN, AIFM1, UBIAD1, DRC9,
KRTCAP3, ZNF778, GULP1, RIMKLA, OTULINL, GAGE2A, PLA2G2A, ETFDH, CBX6, MYO15B, DIDO1, NBEA, GABRA3, TMEM175, LMX1B, RAB6B, ZBBX, RTN3, NUDT8, MRPS33, WARS2, PM20D1, TBC1D24, COQ9, RECQL4,
REPS2, LOC102724560, GREB1L, HDHD2, HLCS, GHR, CDH26, AGR2, CYP39A1, PPP2R2C, SLC16A6, H2AC6, HOXB13, AMDHD2, PTPN18, DCST2, ZNF814, UGT2B10, APBB3, CAPN5, VIPR1, NKD1, DGKD, USP18, SELENOM,
LPIN2, CCDC154, EN2, GATD3, ATOSA, ANGPTL6, ATP1B1, RANBP3L, FBXW4, B3GALT9, ARHGEF9, SORBS2, TAF9B, VCX, THTPA, KIAA1958, HTR6, KDM6A, PLGRKT, TBX15, ATP10A, TM7SF2, ABCA3, ATRIP, AKR1A1,
WDR90, CCDC121, PTGFR, KCNG3, WASF3, RAB15, MCF2L, DTD2, PPM1H, PRSS27, KLK4, ZNF648, SYCE3, ARHGAP6, FAM177A1, MAF, NECAP1, STPG3, PER3, ECH1, TRIM68, GSTT1, DOCK3, ATMIN, FAM174B

Down-regulated or lower (624):
SLC14A1, ENTPD7, ANXA3, SFXN3, CA12, TSPAN1, RFWD3, WTIP, MMP28, HMGN4, GLRX3, HOXD8, SLC1A3, HOXB2, ARL10, TP63, MLLT11, PARD3, CEACAM6, EPB41L4A, CORO2B, BHLHE40, SPINK7, UBC, DKK1,
ADORA2B, ENG, DAXX, CHRNB1, SPRY4, IGSF3, PWP1, PLAUR, IGFBP4, B2M, PTGFRN, FGFBP1, MARCKS, CTNNA1, YWHAQ, RIN2, SAMD4A, DUSP5, METAP1, TCP11L1, EBNA1BP2, FUT3, APLP2, OAS3, NCOA3,
ZFP36L2, GPSM3, SERPINE2, PTGER4, B3GNT8, DUSP11, WLS, PEAR1, CLMP, ARHGEF2, KIF13A, EFEMP1, NIPAL3, SMAD3, XRCC5, CDYL, GALNT6, ANXA5, TGM2, KIRREL1, HTR1B, DTX4, NCSTN, OPN3, LUZP1,
RBFOX2, PFN2, AMOTL2, DOK7, ERLIN1, FST, TRAK1, CCNA1, ANKUB1, SNRK, SDC4, ITPR3, SPATS2L, C6orf132, SERPINB1, KRT75, SPRR2D, RTN4, SEC14L3, KRT76, CBL, RAB3GAP1, AMIGO2, RAB31, CHST11,
CFAP251, PNLIPRP3, LETM2, HLA-E, MYL12A, CD24, FZD10, SMAGP, AVPI1, IGF2, HOXD9, KDSR, CORO1C, GPR87, SRGN, FLNB, EZR, ETS1, DRC11, PRXL2A, TAGLN3, BTC, NPTN, CCNYL1, SDR42E1,
SPRR2A, PXDN, PLK2, SNX24, MMP9, STAMBP, ZFAND6, PTPRK, SPTLC2, OCIAD2, PDLIM1, TTC7A, VAMP3, SERPINB8, EHBP1L1, C22orf23, LAMA4, TPD52L2, ACTN1, PPP1R3G, EXT2, TPBG, IL18, MAPKBP1, CTNNB1,
STK17A, PBX2, CERS6, CHMP1B, FBN2, ATP6V1D, LAYN, HOXD10, MFNG, IRF2BP2, LAMB1, FOSL2, LDHB, SOX9, SH2D5, NAT8, MYO1E, MVP, LHX1, FAT2, SEC24D, CAPN2, ZNF496, MPG, SPTBN1,
GPR176, MAP10, MRPS10, RAPGEF3, SLC20A1, MSRB3, GPR39, F11R, IFI30, GSDME, THBD, TUSC3, RARG, PTHLH, SCD5, ENTPD3, MYCBP2, CLPTM1, CRIM1, CAP1, TMEM50A, OSBPL3, CXXC1, JAG1, AMOTL1,
MCC, NCEH1, SNX33, OAT, ASAP2, CD55, TXN2, PPHLN1, PPP1R3C, IRS2, TNFRSF21, PAMR1, WDFY2, KLK6, MCL1, MMAB, PTPN14, IRS1, RAP1B, HKDC1, KRTAP2-3, PTPRE, RFTN1, MAT2B, TRIP12,
CDCA7L, PRKAB2, AJUBA, NRG1, CYYR1, ESYT2, PLEKHA2, SPTLC1, RNF8, ARPC5, ERC1, COL16A1, EYA2, TMEM40, STARD13, TBC1D2, KCNB2, RAB38, TM7SF3, PLRG1, AKR1C1, JAK1, PPP4R1, VGLL1, FBXO17,
CNN3, CRYBG1, PKP2, SERPINB5, AHNAK2, CEMIP2, LATS2, ARL4C, RRM1, C2CD2, PRDM4, MSN, SNX7, KRABD1, SALL3, ABI1, YWHAZ, RGCC, DENND2B, MYL12B, NFKB1, ALDH7A1, ANO6, TFAP2A, DGKA,
UBASH3B, ENC1, KLF7, HLA-A, RAP2B, SLC6A6, COXFA4L3, HLA-DOB, ZNF185, ADPRH, FERMT1, TMEM265, EIF3D, PDCD1LG2, VLDLR, FLII, PTAFR, TNFAIP3, KCNC4, KDM1A, MITF, OSMR, LGALS9C, SPTAN1, SLC38A1,
ERRFI1, ETS2, PKN1, SERTAD2, CXorf38, CD44, AREG, ELOVL4, RAP1GDS1, TRPV4, VSIR, TLR4, IRF6, CDH24, TRAF3IP2, DNMBP, COL4A1, MUSK, CCDC50, STK24, CLASP1, THSD4, TPM4, AIFM2, IL4R,
DEF6, RNF144B, MGLL, TFPI2, KPNA7, SOD2, BCAR3, SCD, EXT1, NRP2, MED20, NAV2, ARL15, PVR, COL17A1, TGFBR2, PLCH2, PITRM1, PFKP, KLF5, LGALS3, KRT9, CPVL, FAT1, PALLD,
BNC1, PRSS12, LAMA1, TAGLN2, MFSD6, OXSR1, PYGL, ARHGEF28, ADAM8, ZBED2, PLTP, MOB3C, CTSC, PGAP4, CD82, PARVA, QPCT, GLRB, MAP4K4, NSG1, TMEM51, LONP1, PKP1, DPYD, ABLIM1,
TSPAN2, HES2, ARPC2, PSMB9, ABCC3, COL7A1, ABI2, CD274, NID2, ANTXR1, TRIO, EPAS1, PTPN1, ANXA2, FAM110C, ALDH1A3, RAB22A, ATRN, CRK, PSTPIP2, PDE4DIP, EXOC6B, RBMS2, PHLDA1, GLUL,
P3H2, SOWAHC, CORO1A, ADAM17, STAT6, CDCP1, HOXA9, HMCES, SLC31A2, SQLE, SVIL, CAV1, MSMO1, PPL, CD59, EDEM1, CSNK2A2, CYRIB, GANC, CRYBG2, MAGEH1, GRAMD2B, HTATIP2, CCL20, TIMP3,
ADH5, TES, IGFBP7, TCF20, SLC16A2, SP140L, NUP37, KANK1, AHNAK, NBAS, CCT4, GADD45A, MST1R, CEACAM1, MICA, ITM2B, MAST4, F2R, SPINK6, SOAT2, LTBP3, EIF3C, CFAP300, GBE1, WDR26,
MXRA7, SLC38A9, SORL1, GALNT14, TENT5A, EPHA1, TRIM35, SCRN1, CTSL, PALM2AKAP2, C8orf58, ALS2CL, RRAS2, TMED7-TICAM2, HEG1, ARMCX1, TP53I3, SSH1, NOCT, NHSL1, IFFO2, PHYHD1, DSCAM, GSDMD, DERA,
SQOR, CLIP4, STAT4, EPB41L2, ABRACL, PTGER2, ARHGEF7, CMTM6, CAPNS2, RASAL2, ANXA4, PLEKHG1, CEP15, GCLC, TJP2, OSBPL10, SH3PXD2A, MEST, RTTN, DNAAF9, LDHA, ARHGAP40, SEC14L1, YPEL5, GPX7,
GIMAP8, DNAJB6, VWA5A, ETV6, TTLL11, CCBE1, APP, MAPK13, PPP1R14C, PHF5A, SMYD2, WNT5A, KRT83, CDC50B, IFNGR1, MIMS1, TANC2, CHST3, LYN, TGFA, DCBLD2, HBEGF, EXOC2, SLC35G2, SMIM3,
PLK3, NBPF3, TNFRSF10B, NOTCH2, TMEM43, UBA2, APOL2, CXCL3, POLH, OPTN, SYT8, FKBP1B, SPARC, RCN1, PRTFDC1, COL8A1, NDFIP2, ARHGEF40, MEAK7, LEPROT, PERP, MYO10, KCMF1, PADI3, TM4SF1,
ANXA10, EGFR, FMNL3, CCND2, CDA, MKRN1, BCL10, MYO1D, PPIC, BLACAT1, EMP2, PPP3CA, PRNP, NR0B1, FKBP5, SLC35D1, ACVR1, ZFP92, KLF6, FOXE1, APBB2, CASP4, PNKD, AKR1B10, CSTB,
UNC13D, SRGAP1, PPP1R1C, TMCC3, UBE2D3, RAB32, TIPARP, HLA-G, MYO5B, PRPF38B, WWTR1, BACE2, AKR1C3, KIAA0040, FSTL1, SH3TC2, FHL2, MMP1, TMBIM1, MYOF, UBE2H, TMSB4X, SLC16A1, SLC20A2, GPAT3,
LHFPL2, CHST15, MICAL2, XDH, MFSD2A, SLC25A43, PTK2, COL4A6, AGFG1, ANTXR2, GNE, LAPTM4B, GNG11, NLRP1, DUSP14, LPXN, CMIP, MXD1, BFAR, UXS1, DFFA, ETV5, ATP2B4, UCHL1

Gene set: GSE48812 3 V 5 SULFORAPHANE HUMAN
Study: GSE48812
